# Famciclovir-112 mg/kg in Saline-Rat-Spleen-1d

Organism: Rattus norvegicus
Source: Enrichr library DrugMatrix
Set type: genes differentially expressed in rat or human cells and tissues after a compound
Resource: https://ntp.niehs.nih.gov/drugmatrix/

Up-regulated or higher (331):
Acp5, Acta2, Adam10, Adgre5, Adora1, Ak3, Akr1a1, Akr1b1, Anapc11, Apoe, Arhgdib, Arpc1b, Atp1a3, Atp1b3, Atp5f1c, Atp5f1d, Atp5mc2, Atp6v1c1, Bach1, Bcas2, Bcr, Bin1, Bloc1s2, Brd2, Bsg,
Btf3, C17h6orf62-ps1, C1qb, C1qc, Canx, Capg, Cavin1, Cavin3, Ccdc47, Ccl5, Cd36, Cd37, Cd44, Cd48, Cd63, Cdc25b, Cdipt, Cela1, Cish, Clic2, Clic5, Clps, Clu, Cmpk1, Cndp1,
Cnn2, Cnp, Cnpy3, Coa5, Col4a1, Col6a1, Comt, Copa, Copb2, Cops9, Copz1, Cotl1, Cox7a2l, Cpa1, Cpb1, Creg1, Csrp1, Ctdsp1, Ctrl, Ctsc, Ctss, Ctsz, Cxcl10, Cxcl12, Cyb561a3,
Cybc1, Cycs, Dazap1, Degs1, Dek, Dennd4b, Dhrs1, Dnase1l3, Dock8, Dohh, Dpf1, Dpp7, Dstn, Dusp2, Echdc2, Eef1g, Eef2, Eif3g, ELA2, Eln, Ercc3, Erp29, Ets1, Exoc3l4, Fam111a,
Fbln5, Fbxl5, Fbxw11, Fcgr3a, Fcna, Fermt3, Fgl2, Flna, Fmnl1, Foxn3, Fth1, G0s2, Gda, Gdi2, Gga3, Glmp, Gnb1, Grn, Gss, Gsta2, Gstt3, Hal, Hck, Hemgn, Hfe,
Hipk1, Hmgb2, Hmox1, Hnrnpa1, Hnrnpf, Hspa5, Hspa8, Iah1, Ibsp, Idh3g, Ifrd2, Il2rg, Iqgap3, Irf1, Isy1, Itgb2, Itm2c, Jak3, Jkamp, Kcna2, Khk, Pnp, Kmt2b, Lamp1, Lamtor1,
Lbr, Lck, Lcp1, Lgals3bp, Limd2, LOC100910973, LOC120101643, LOC366772, LOC498277, LOC641523, LOC685020, LOC685548, Loxl1, Lrba, Lrp1, Lsp1, Ltbp4, Ly86, Lyz2, Maf1, Map2k5, Map3k12, Marcksl1, Mbd3, Mesd,
Mfge8, Mgat1, Mob1a, Mpp1, Mrfap1, Mrpl17, Mrps23, Myh9, Nap1l4, Ndufs7, Nedd4, Ngdn, Nkg7, Nop53, Npc2, Npm1, Nr1h3, Nubp1, Nudt21, Orm1, Ostf1, Oxa1l, P4hb, Padi3, Pcna,
Pdia3, Per1, Pgap6, Pgls, Pik3cd, Pilrb2l2, Pklr, Pla2g1b, Plac8, Plec, Pnrc2, Pold4, Polr2c, Ppan, Ppp1ca, Ppp1cc, Ppp1r12c, Ppp1r18, Ppp2r1b, Prdx1, Prdx2, Prelid1, Prf1, Prph, Psma1,
Psma2, Psmb10, Psmb3, Psmb7, Psmb9, Psmc2, Psmc4, Psmd4, Ptp4a3, Pttg1ip, Puf60, Pycard, Rab11b, Rab4b, Rack1, Rad23b, Rai14, Raly, Rarres2, Rasa3, Rfx7, Rgr, Rhoc, Rhog, Rnaset2,
Rpl10, Rpl10a, Rpl12, Rpl23, Rpl29, Rpl39, Rps10, Rps11, Rps15, Rps19, Rps20, Rpsa, Rrp7a, RT1-Da, RT1-DMa, S100a4, Samm50, Scoc, Sdf2l1, Sdhb, Sdhd, Selenop, Selenow, Septin1, Septin4,
Serping1, Sert1, Sft2d1, Shisa5, Slc45a3, Slc48a1, Slc6a18, Slc7a7, Slpi, Smad5, Smco4, Smim29, Snn, Snw1, Sparc, Spcs3, Srm, Srsf11, Srsf5, Stmp1, Strn4, Swi5, Sycn, Tagln, Taldo1,
Tbca, Thpol1, Tln1, Tln2, Tmbim6, Tmem14c, Tmem176a, Tmem223, Tnfsf12, Tnip1, Tns1, Tpm4, Trak2, Trim28, Trir, Trrap, Tsc22d1, Tubb5, Tyrobp, Ubqln1, Ubqln4, Ucp2, Unc45a, Vcam1, Vps29,
Vps51, Vsir, Wbp2, Ypel3, Zeb1, Zfp410

Down-regulated or lower (269):
Abhd8, Abi1, Acaa2, Acd, Adora3, Ahcy, Aif1, Akap17a, Alad, Alas2, Ankmy2, Ankrd10, Ankrd13c, Anp32e, Ap2m1, Arf4, Arl2bp, Arl8b, Arrb2, Asic3, Atg12, Atp2b1, Atp5f1a, Atp6ap2, B3GNT1,
Baat, Banf1, Brk1, Btbd10, Bzw2, C1h9orf40, C1qa, C1qbp, Ca2, Capn15, Casp2, Cblb, Ccl6, Ccna2, Ccnt2, Cd74, Cdc50a, Cdca4, Cdh1, Cdk1, Cdk11bl1, Cdkn2c, Ceacam9, Cggbp1, Chchd3,
Chmp5, Chst10, Churc1, Ciao2b, Cib1, Cic, Clcn1, Clec4a3, Clns1a, Clta, Cltc, Cnot10, Cops2, Cops4, Cr1l, Ctla2a, Cxxc5, Dhrs11, Dhx38, Diaph1, Dnajc9, Dusp7, Dync1i2, Dyrk2, Ece1,
Eef1b2, Eif4e, Eif5b-ps1, Erap1, Fam193b, Fam98a, Fam98c, Fcgrt, Fundc1, Ghdc, Gins1, Glod5, Glul, Gmfg, Gpcpd1, Gstp1, Haus4, HIAT1, Hif1a, Hk1, Hmbs, Hmga2, Hmgb1, Hmgn1, Hnrnpk,
Hnrnpm, Hrg, Hypk, Il18, Ip6k1, Itpa, Jchain, Jmjd1c, Kdelr2, Kmt2c, Krcc1, Ldha, LOC120102456, LOC494529, LOC690109, Lsm5, Luc7l2, Lyl1, Lypla2, Maf, Man1a1, Marchf6, Marcks, Memo1, Mfn2,
Mgat3, Mgp, Mier1, Minpp1, Mki67, Mknk1, Mmp14, Morc3, Mphosph8, Mrps5, Msl1, Msl2, Mta2, Mthfd2, Mxd4, Myo9b, Ndufa3, Ndufa5, Nfe2, Cbfb, Nipsnap3a, Nlgn2, Nme2, Notch2, Nufip1,
Nup107, Nup210, Nup93, Pabir1, Pacc1, Park7, Pcbp1, Pecr, Pgam1, Phb2, Pitrm1, Polr1h, Pon2, Popdc2, Ppp1cb, Prg2, Prps1, Prr13, Psmb4, Psmd2, Ptcd3, Ptpn11, Ptpn6, Pts, Racgap1,
Ran, Ranbp9, Rapsn, Rbbp6, Rbbp7, Rbis, Rbm10, Rbm3, Reck, Rere, RGD1561181, RGD1564906, Rita1, Rmi1, Rnase4, Rnpc3, Rpl13a, Rpl35a, Rpl6, Rps17, Rps5, Rps7-ps20, Rps8, Rsad2, Samd9,
Scn4a, Sdcbp, Selenof, Serbp1, Serp1, Serpini2, Sf3b2, Shmt2, Slc30a9, Slc40a1, Smap2, Snrnp27, Snrpb, Snrpel1, Son, St3gal5, St3gal6, Stk38, Stmn1, Stradb, Stt3b, Syvn1, Tacr1, Tagln2, Tceanc2,
Tcf7, Tcp1, Tcp11l2, Tfrc, Tgoln2, Timm10, Tmed7, Tmed9, Tmem256, Tmem50a, Tpt1, Trappc13, Trim27, Trim5, Trnt1, Tsc22d4, Tspan3, Tuba1b, Tubb4b, Uba2, Ube2j2, Ube2r2, Ubl3, Uhrf2, Uqcrh,
Urod, Usp14, Usp18, Usp33, Vamp4, Vdac2, Vdac3, Vdr, Vegfa, Wdr1, Xpo7, Ybx3, Ypel4, Ywhae, Zc3h15-ps3, Zfand6, Zfc3h1, Zfp36l1, Zfp638
